# A549 TEMSIROLIMUS 10NM 24H

Organism: Homo sapiens
Source: Enrichr library Sciplex Drug Perturbation Signatures 2025
Set type: genes differentially expressed after treatment with a drug or compound
Resource: https://jaspar.elixir.no/

Up-regulated or higher (499):
SIN3A TMEM135 MEIS2 ARID4A SMAD3 PHGDH RCC1 CHD4 SLC35F3 FILIP1 RPL30 MRPL19 RPS18 PAPPA RPS21 INVS PTRH2 PTK2 LRMDA UBP1 GCLC EIF2S3 NPAS2 RPL18 LSM14A
NHS RBFOX3 RPS15A DHDDS PRPF40A TOP2A KLHL22 XRCC5 COLGALT1 RPL15 PPP6R2 EIF4G3 PIAS1 GINM1 WDR70 PDCD6IP GLE1 PRR11 SLC7A11 FLNA COXFA4 CDC50A IRF2BPL YAP1 MAML3
ZMYM4 TFPI CCDC142 CASP8AP2 NRP1 RAD23B CCDC91 MDM2 PLEKHM3 KMT2C COP1 HIVEP1 E2F3 NUCKS1 CDK6 BCAS3 PTPRM GPCPD1 CAV1 PARD3 GIT2 EPB41L2 PARD6B EXT1 AGPAT5
MRPL13 RPS6KB1 PDXK PDSS2 UBE2E2 LCLAT1 POLA2 SOS2 PIR PGAP2 TRAM1 AGFG1 EIF3B ADAMTS10 SEC22A TRIM28 CAPNS1 RPLP2 QKI TERF2 YWHAE BCL6 SEPTIN9 TMX4 HIBADH
SQSTM1 TBC1D16 DOCK1 MAST2 PSME3IP1 SH3PXD2A ABTB2 LGR4 RPL28 KYNU CXXC5 FBXL20 DEK ITFG1 COPE SET TRAF3 RPL37 RPL12 ELP4 CPEB4 HNRNPD PHF14 PERP KIAA0753
MTUS1 SFTPA2 ZNF609 H1-10 RBMX IDE TNKS ALDH3A1 MCM4 TTC13 RNF168 TUBB CLU CSGALNACT1 UGGT2 TMPRSS4 ATRN PRICKLE2 TMCC1 RPL32 REEP5 EEF1B2 BRIP1 NPTN NSD2
FNDC3B CTDSPL2 USP22 JUP NDUFAF6 RUVBL2 ALDH1A1 ZNF282 CLASP2 TBL1X CADM2 DTNB RSL24D1 BSG PHF20 ICMT ANLN HELLS STK39 FKBP8 BMPR1B RPL8 TNS3 TMEM165 CGGBP1
PKP4 POLR2L VGLL4 WWOX RPL6 PDE7B DLG1 TCF12 RAD51B RPL37A MCM5 TCF20 NCOA3 NTN4 SMIM14 NSFL1C PLPP1 PPDPF WASF2 BRD4 ZRANB3 TRMU GLIS3 VEZT SYNGAP1
CACNA2D1 CTNND1 BICRAL CEP295 RPL13A H2AZ2 TXN2 CPLX2 NDUFS4 AUTS2 PBX3 RPSA RPS6 ECE1 CEP128 RPS3 RABL6 N4BP2L2 THSD4 TAPT1 KRT81 EEF2 MKI67 UBQLN1 PIKFYVE
RNF145 TBC1D5 LNX2 ARPC1B TMEM123 CENPE SPPL3 NIN CYP24A1 TMSB10 CENPP FAM107B ADNP SMG9 CFAP44 RPL19 SBF2 RAPGEF2 SEMA3C SRGAP1 WDFY3 PTPN12 ATAD2B NQO1 CENPF
SMYD4 AKAP12 TMEM87A NDUFS6 CADM1 CNTNAP3B EIF4E2 DSCC1 RNMT SF3B1 ELF4 DIS3L2 VIM TWIST2 PSMB5 SRPK1 ALKBH1 BRD3 DSN1 BRCA1 CAMK2D YAF2 CDC42SE2 RB1CC1 NUP58
SLC35F5 SPECC1 RETREG3 RPS8 FAM114A1 TLE5 ATG14 ZNF251 RPS6KC1 S100A4 RECK BCL9L LARP1 CNTLN IMMP2L RAB40C HILPDA HMGB3 ATP2A2 TXNRD1 INPPL1 IGF1R ACBD6 POMGNT1 XRN1
NCOA7 HSF1 TUT4 UNKL GNL3L GTF3C4 KIF13A CA12 RBM20 ABTB3 RPLP1 EMG1 PTMA MIS18BP1 AIG1 LPP CABLES1 EPN2 ZEB1 CEP89 HNF1A PTGES3 TET3 ARB2A RABEP1
MFHAS1 FOXK1 ELK4 TRMT112 ATRX KIFC3 RPS19 PHPT1 HDLBP RPS2 SRFBP1 ATG12 BTAF1 EML3 MBNL1 BLVRA PMEPA1 SP3 FER BBS4 GALNT1 SLC23A1 ANXA1 EP400 TMBIM6
FANCL SND1 ARHGAP18 PFN1 ZNRF3 SLX4IP ZBTB44 ILF3 TRIM44 GALNT18 MTPN FNBP1 RPL4 PDE8A LRP6 ABCC1 TUBA1B BPTF ANKRD11 BAZ1B KIFAP3 AOPEP RAB10 NR3C1 WDR33
PALLD RPL23 LDLR RPS9 UBXN2A RAD21 MYH9 ARID4B MRPS34 SLC12A2 PDE3A MED13L EXOC4 RPS28 SSH1 PABPC1 GPR135 NEDD4L POLR2A EFNA5 TASP1 DKK1 APTX MBD5 NCAPD2
SMAD6 LIMCH1 ACYP2 CDC42BPB RPS10 GNAS WEE1 ATG5 TRAPPC6B SPTBN4 CDK13 PPP3CA YEATS2 POU2F1 AUH METTL21A COX8A RBM25 PLD5 IPO9 PPP2R5C EPDR1 TTC28 RPL36 GABPB2
PARD3B GATAD2B CYP20A1 FCHSD2 TDRD3 BAIAP2L1 CBX5 CLMN MAPKAP1 HNRNPA1 ZFP36L1 RORA TTC19 GSTK1 RPL10A ELF3 TBC1D31 PLEC HERC1 RFX3 PTPRA KLHL5 METTL5 S100A6 KRT7
RNF213 CALM2 ORAI2 ERC1 JARID2 RBMS1 ACLY ASTN2 TMEM156 PRMT3 ANXA2 VPS13B SPIRE1 TBC1D20 ANKRD28 RBM3 UBL4A EDN1 MAP2K5 TKT ATP9A RPL27A KANSL1 IGSF11 PIBF1
ZBTB20 YLPM1 POLE2 MVB12B RPS16 ANP32B GNAQ ATG13 INPP5K FBXO46 VPS39 UPF2 CASP2 MAGI3 ARHGAP42 GPBP1 CDC42BPA LMBR1 LDLRAD4 ZFHX3 ARID1B EGLN1 PCNA ACTN1

Down-regulated or lower (500):
AARS1, ABCC2, ABCC3, ABCC4, ABHD2, ABHD3, ABL2, ACACA, ACBD3, ADAM10, ADAM17, AFF1, AFG2A, AGO3, AGR2, AKAP13, AKR1B1, AKR1B10, AKR1C2, ALDH2, ANK3, ANKS1A, ANXA4, APBB2, APPBP2,
ARF1, ARF4, ARFGEF1, ARHGAP26, ARHGAP32, ARHGAP5, ARIH1, ARL15, ARL4C, ARL8B, ASAH1, ASAP1, ASCC2, ASPH, ASXL2, ATP13A3, ATP1B1, ATP1B3, ATP2B1, ATP6AP1, ATP6V0A1, ATXN10, BAZ1A, BCL2L1, BICDL1,
BIRC6, BLTP3B, BMPR1A, BTBD9, BTF3L4, CACNA1D, CANT1, CANX, CCT4, CD151, CD44, CD46, CD55, CDH17, CEACAM6, CELF1, CEP170, CEP350, CHD3, CHKA, CLDN2, CLIP1, CLIP2, CLPTM1, CNNM1,
CNOT2, CNOT4, CNTN1, COL4A3, COPA, CORO1C, CP, CPEB2, CPLANE1, CPT1A, CREBBP, CRLF3, CRLS1, CTBP2, CYSTM1, DAPK1, DCAF7, DCBLD2, DCDC2, DCLK2, DDX46, DENND4C, DGKD, DHX57, DIS3L,
DNAJC1, DNAJC5, DNM2, DNMBP, DOCK4, DSCAML1, DSG2, DST, DUSP16, DYM, DYNC1H1, ECPAS, EEIG1, EFR3A, EIF3A, EIF3K, ELL2, EML4, EPB41L4A, EPHX1, ERC2, ESYT1, ESYT2, ETF1, ETFA,
EVA1C, EYA4, EZR, FA2H, FADS2, FAF1, FAF2, FAM120A, FAM193A, FAM222B, FAR1, FAT1, FBXL17, FBXL2, FBXO17, FCGBP, FERMT2, FLNB, FMNL2, FN1, FNBP4, FOCAD, FRMD3, FTL, FZR1,
GAPDH, GCN1, GCNT2, GCNT3, GDI2, GLS2, GMDS, GNE, GNPDA1, GOLGA4, GOLM1, GOLM2, GPATCH8, GPC6, GPRC5A, GPX2, GRAMD1A, GRAMD1B, GSPT1, GTF2IRD1, GTF3C2, GXYLT1, HACD2, HADHA, HADHB,
HECW1, HERC4, HIP1, HKDC1, HM13, HMGCS1, HOMER2, HSD17B12, HSP90B1, HSPA9, HSPG2, ID1, IDH1, IGF2BP3, IGFBP3, IMMT, INTS2, IPO7, IQGAP2, IRAK1, ITGA3, ITGA6, KAT6B, KCMF1, KCNT2,
KDM3B, KDM5B, KHSRP, KIAA0319L, KIAA1958, KIDINS220, KIF2A, KIZ, KLHDC10, KNTC1, KPNB1, KRT18, KRT8, KTN1, LAMB1, LARP4, LARP4B, LARS1, LDHA, LITAF, LMAN2L, LMNA, LONRF2, LRRFIP2, LRRK2,
LTBP1, LUC7L, LUC7L3, MACF1, MAGT1, MAP2K1, MAP3K14, MAP3K2, MAP3K3, MAP4K3, MAP7, MARCHF6, MBNL2, MBTD1, MBTPS2, MCM8, MCU, MED12, MED13, MEF2A, MEGF9, METTL16, MLEC, MLLT3, MLXIP,
MORF4L2, MTA3, MTFR1, MUC5B, MYADM, NAA25, NBAS, NBEA, NBEAL1, NCKAP5, NEBL, NEDD4, NF1, NFAT5, NFIA, NFIB, NHSL1, NINL, NIPBL, NLN, NOSTRIN, NOVA1, NR4A1, NRCAM, NRDC,
NTMT1, NUDCD3, NUFIP2, NUP160, NUP98, OLA1, OSBPL10, OSBPL8, OSBPL9, OSGIN2, OTUD7B, P4HA1, P4HB, PAFAH1B1, PAPSS2, PAQR5, PATJ, PCDH9, PCDHB16, PCSK5, PCYOX1, PDE10A, PDE4D, PDLIM5, PDXDC1,
PDZD2, PDZD8, PGM2L1, PHF12, PHF3, PHLPP2, PIK3C2A, PKM, PLAUR, PLD3, PLEKHA1, PLS1, PM20D1, PPARG, PPFIA1, PPIA, PPIB, PPIG, PPM1G, PPM1H, PPP6R3, PRELID2, PRG2, PRKCE, PRKD3,
PRNP, PROCR, PRTG, PRXL2A, PSEN1, PTBP3, PTGR1, PTGS2, PTPRJ, PUM1, PUM2, R3HDM1, RAB1A, RAB3GAP2, RAB7A, RAP1B, RARRES1, RARS1, RBM6, RBMS2, RCOR1, RHOT1, RHPN2, RIMKLB, RIOK3,
RNF34, ROBO1, RPS7, RRBP1, RREB1, RRN3, RRP1B, RTN4, RUNX1, SAE1, SAMD5, SBNO1, SCAMP3, SCAPER, SCARB1, SEC11A, SEC23A, SEC24B, SEL1L3, SELENOI, SEPTIN11, SESTD1, SGMS1, SHANK2, SINHCAF,
SIPA1L3, SLC1A5, SLC22A23, SLC22A3, SLC2A1, SLC2A13, SLC2A3, SLC35B4, SLC38A1, SLC6A6, SLC7A5, SLMAP, SLPI, SLTM, SMAP1, SMC4, SMG1, SMG6, SMOC1, SMURF1, SNRNP200, SOCS4, SON, SPAG9, SPATS2,
SPICE1, SPIDR, SPINT2, SPSB1, SPTAN1, SPTBN1, SRC, SREBF2, SRPK2, SRSF11, SSR2, ST3GAL2, ST6GAL2, SUMF1, SURF4, SVIL, SYT1, TACC2, TANC2, TANGO6, TAOK1, TAOK3, TASOR2, TBK1, TCF25,
TGFBI, TGM2, THSD7A, TJP1, TLK1, TM4SF20, TM4SF4, TM9SF3, TMC5, TMEM164, TMEM214, TMEM245, TMOD3, TMTC2, TMX2, TNFRSF10B, TNPO1, TNRC18, TOM1L2, TOP3A, TP53, TPI1, TPM3, TPM4, TRA2A,
TRPM7, TSC22D2, TSPAN14, TTC3, TUBB6, TUBD1, UBA2, UBAP1, UBE2G1, UBE3C, UBR3, UBR5, UCK2, UGDH, UGGT1, UNC13B, UQCRC2, USP14, USP15, USP25, USP32, USP33, USP34, USP37, USP47,
UTRN, UTY, VCL, VCP, VMP1, VPS13C, VPS53, WDR20, WDR44, WDR72, WWP1, WWTR1, XPNPEP3, YME1L1, YWHAQ, YWHAZ, ZC3H3, ZC3HAV1, ZDHHC20, ZFYVE9, ZMYM2, ZNF33A, ZNF496, ZNF532, ZSWIM6
